Gene list: NUP160
Species: Homo sapiens
Database: Harmonizome dataset CM4AI KOLF21J CRISPRi Gene Perturbation Atlas
Description: nucleoporin 160kDa. NUP160 is 1 of up to 60 proteins that make up the 120-MD nuclear pore complex, which mediates nucleoplasmic transport.[supplied by OMIM, Apr 2004] (NCBI Entrez Gene Database, 23279)
Set type: gene perturbation
Association: gene-gene perturbation associations by differential expression of gene A following perturbation of gene B
Measurement: gene expression by RNA-seq

Increased expression (511):
ZNF623 PIEZO1 MAFF ANTXR2 EFCAB8 SLX4 RIT2 DDX49 BTN2A1 RASL11B ATF6B SH3RF2 MAST3 ZNF628 PLK3 HNRNPA1 NECAP2 BACE2 TEX264 SPINK8 GNA11 DOLK SAP30L SCN7A SEMA3F
FOSL1 MEGF8 VAMP1 KPNB1 GPRASP1 ZFPL1 EFHD2 ASTE1 ALKBH1 HSD11B1L NOS1 CNNM4 MPP3 ZCCHC24 KCNJ12 NSMAF SKIC2 RELL2 PLPPR1 TXNL4B SKP1 CCDC192 PTCHD4 C2orf92 PBXIP1
TSPAN11 ZNF30 CYTH2 C1S ITPRID2 TTC6 TYW2 GPAT4 SLC20A1 COX14 GUCY2C NR2E3 EIF2AK3 FYCO1 CFAP92 HLA-E HEXA NEMP2 CLDN11 CIAO2A TSPAN2 NUDT4 ZC3H3 DHRS12 ZBTB26
ZBED4 TCF24 CHD4 BRI3 SULF2 ZNF292 PACSIN1 ICMT SLC35F5 VASP UBE2F DYNLRB1 LDOC1 CYP39A1 CDPF1 ANKRD29 FADD GPR37 HECA C1orf159 AGRN FIGNL1 FUCA1 PPARG MYO1H
SPEG NCCRP1 GPRIN3 ENGASE RAPGEFL1 TANGO2 LGR6 MOCS1 LONRF2 GTPBP4 ADCK2 HYPK DAAM2 PKP3 CDH7 E4F1 NPM1 ATP12A ZFYVE1 WRAP53 ZFP36L1 DBNL HPCAL1 RAB9B ERC1
CDK15 MMP26 ZNF451 TNS1 PRMT6 PNMA3 MYBPC1 CCDC61 TIMELESS AKR1C1 QRFPR TLX2 DCDC1 PTGES3L ZNF710 FLI1 MRM1 IL17RA RCCD1 SH3BP5L KLRD1 KATNB1 PER2 WTIP ZSCAN26
CACNB3 MBLAC2 ZNF518B ZNF468 PTGER1 DRP2 TNFAIP6 ARHGEF16 RTN2 TGFB2 ARHGAP33 C1QTNF2 CATSPERB RPS7 IGSF22 ABCC10 APOBEC3F SLC2A4 FMO3 SH2D2A BCAN UBN1 ASB4 DOK3 RAB37
PIWIL4 CACNG2 BARX1 NPIPB11 DENND3 TAS1R3 CCDC102A BRMS1 PTK2B ADORA2A GPR34 ZNF524 FKBP6 OBI1 H2AC8 H2BC9 RTL9 CCDC196 UBE2L5 TMEM269 H2AC7 TMSB15C DRC10 REXO5 BCLAF3
DNAAF4 BEND6 AVPR1A HPS6 LRRC75B PRPSAP2 FZR1 NFIC PCLAF CARMIL2 CCDC9B TARP SNCA C1orf56 ENPP6 ENPP4 PLEKHG7 HRH1 MEI4 ZNF853 STAT4 PIGB PIGV ZNF517 GOLGA1
CD5 SOX9 FGD5 SLC6A9 PARP9 FGF22 RENBP TNFRSF13B SEC23IP PKDCC CSRP1 RBM18 OVGP1 DNAJC4 KBTBD11 BBS2 AGA PRADC1 UQCC2 GLS FARP1 DEPDC7 ZNF575 FAM162B DTX1
LRP10 NAGPA CCDC18 MICAL2 SPSB3 E2F8 CD300LG ZNF439 KLHL33 PTPRC DMP1 ZFP28 KCNC4 ZNF773 TUBG2 XK MCAM TAGLN3 F11 SCML1 NRK CDHR1 TBC1D17 PF4 LAYN
FAM50B C11orf98 IL20RA SCRN1 PCDHGA6 PCDHGA5 ENTPD1 EMP3 CREG2 HTR1E AFAP1L1 TMED9 PTRH1 SIGIRR ABTB1 TCTN1 SV2C TMEM109 FRZB DACT3 TFAP2E STBD1 NDFIP2 SKAP2 ZHX3
HS3ST2 COL11A2 GNG3 MANSC1 GLYATL1 LETM2 CST6 SYNM TGFA RGS14 RGS11 BTN2A2 SYPL2 DCX VILL FRRS1L LYSMD4 SHISA4 CHST1 CDC42EP1 GLIPR1 C19orf18 ADGRL4 ADAP2 ZNF383
NBPF26 GPC1 GPC5 EIF4EBP3 TMPPE CPN1 PCDH20 CHST6 RAD9B FBXL14 PSMB8 NICN1 SYP C22orf31 FBXO15 NKAIN4 UNC5C ZBTB7C HSD11B1 CA5B TBCCD1 TOM1L2 MAPT OSTN GALNS
P2RX4 DSP SCARF2 GFER ALKBH7 FOS BEAN1 ARHGEF37 ADGRD2 RPGRIP1 TMEM169 MARS2 XIRP2 NRP1 SIGLEC10 TAPT1 RASL11A RWDD2A CFAP69 VWA2 EIF3CL ASCL3 SELENBP1 NEFH CORIN
STAG1 GPRASP2 TAF5L DEF6 RBP7 CYGB POLG TCF15 GABRG2 SLC22A5 AXIN2 PPP1R37 KCTD8 OPN1SW MMACHC ALG12 GNB3 TRMT10A ZNF485 NRSN2 MICA FAM110C SNTG1 GJB7 STK31
ASNS SPATA6L TCEAL5 OVCH2 NAALAD2 DPYSL4 ANG KANSL2 SETD7 PRSS27 LCK RNASEL ASGR1 CNTN2 DGKG ZNF763 TTPAL ANKRD44 RSPH3 PEX11B PRSS53 IFIH1 PRKG2 TNFRSF10C F2R
PRAP1 ZNF736 ECM2 USO1 JUN BRDT MMP9 AK8 ABCA1 PAFAH1B2 TICAM2 ZNF671 HSPB2 PTPN5 FBLL1 ZNF211 SPTLC3 BTF3 SMIM10L1 AGPAT3 TMEM187 RCC2 TTC21B PTPRT AKR1B1
TTLL12 NCOA2 DAPK3 ATP1B3 MYL6B DENND4A PSMA5 HNRNPA1L3 LHPP PIH1D1 PLPP1 RAB7A MORN4 NADK2 EXOSC2 SNIP1 NT5DC3 CHMP2B ATP11A OSMR ANKDD1B ZNF540 ZNF564 ADRA2B SELENOW
MCOLN1 VCF2 YAF2 ZBTB33 ZBTB34 SLC25A26 POU2F2 MED18 EFHD1 PINX1 ZNF394 ICA1L TSLP BBS10 FLCN TOLLIP FANCD2OS NRAS MLH3 PLCB2 GPR3 MNS1 RGS7 TPH2 IKBKB
BLVRB QKI MOB1B ARL14EP SSR3 C1QBP TERF2 PXDNL PPP2R1B GYPC SACK1D

Decreased expression (264):
RSU1, MCPH1, PRMT9, ZNF775, FXYD6, PID1, RND2, OBSL1, CPAP, C12orf56, SLC35F3, RAD18, DAPK1, DGKB, ACSF3, SLC19A2, ZNF160, IRS1, PHLDB1, CLN6, ARFGAP2, ZNF549, CCNF, DPP9, NABP2,
PHLDB3, KCTD9, FBF1, CLDN12, SPP1, HMOX2, EIPR1, LAS1L, SIPA1L1, SERF2, DDX50, MRPL16, TMEM108, EIF3E, SDHAF4, ZNF701, PLAU, OGFOD2, CNPPD1, KLF13, FKRP, PPL, RNF113A, CREB5, RAB40C,
RUNDC1, CD44, BNIP1, EDNRA, RRAGB, SPTBN2, ZNF749, MMGT1, CLGN, SLC27A3, ADAMTS8, CUEDC1, CDH2, FSBP, PLXNC1, TOM1, HEXIM1, MED11, LRP4, MINDY4, ZNF185, CHST14, CHST15, TSPYL5, RNF144B,
NCOA7, CKMT1A, SLC66A2, MRGPRF, PLAAT5, ATP7B, IFTAP, RNF182, PABIR3, TXNDC15, ORC1, SMAD7, FAM20A, MTMR10, TDP1, CENPL, NDST1, BSPRY, CHTF18, PEX19, NIT1, TAF1C, CDKL1, PLPP5, PTGIS,
SPATA7, L3MBTL3, WBP4, WAPL, NIPSNAP1, SNX29, SAMM50, OSBPL2, LAMA2, RNF166, FH, ASIC2, SCO2, ARHGAP18, EHD1, SH3BP5, THBS1, SLC16A9, PLPPR5, CAPN7, UBE2A, MEA1, FAM185A, DOCK4, BCAM,
MED26, HTATSF1, SYDE2, ABHD13, PTN, ZCCHC2, KLHL36, ASPHD2, RBM10, SLC35D2, ESPL1, ZNF845, MLH1, CFL2, PIK3CA, NSDHL, RECQL4, PRR5, EGF, RBPJ, SLC9A8, ZNF771, AMZ1, TRIP4, SGSM1,
EIF2B4, ZNF559, TADA2B, CLPB, SUFU, UGT3A2, ZNF674, ZNF672, MCTP2, SLC9B2, GPN3, CDCA8, ZBED5, TRAPPC9, TEAD3, TEX30, PRIMPOL, DIS3, APBA2, MAPKBP1, PCYT2, COL21A1, ATAD1, SNURF, RGS16,
VANGL1, ZC3H14, TRIM52, PNP, ATRNL1, RSBN1, ANP32A, CHSY1, SHISA6, DDX59, CHST11, HIRA, COPS4, GAS2L3, PPP1R7, MPHOSPH9, PCNA, FBXL18, ZNF692, KIF24, CSNK1D, CA14, TACC2, OSBPL8, SENP7,
ABCC1, GSTA4, NAGLU, SEC16A, CASD1, MARK2, PHYH, TSPAN12, CLCN3, SUGP1, SLC38A4, ATAD3B, OXCT1, PHTF2, NCOA3, RBM39, TUSC3, UBA3, MDC1, SH3BGRL, TRIM22, ZC3H18, MALSU1, KCNK1, PRR14L,
FBXL7, FGF12, SPRING1, ULK4, KIAA1328, PTPN4, TMEM185A, RPL36, GEMIN5, SYTL1, RAD51D, AMPH, CXCL5, PBX4, ACTR5, GP6, CPA6, PRR12, KAT2A, PRICKLE2, ATG101, TYW1, NKAIN3, IMPACT, RRP9,
ZNG1E, BEX1, NMNAT2, PRAF2, AGMAT, PREB, INPPL1, SETD1A, FAM171B, RUBCN, NDUFC1, HSP90AB1, TXNL1, LAMTOR2
